Organism: Homo sapiens
Source: Enrichr library LINCS L1000 CRISPR KO Consensus Sigs
Set type: genes differentially expressed after knockdown, knockout, mutation or overexpression of the named gene
Resource: https://maayanlab.cloud/sigcom-lincs/#/Download

Up-regulated or higher (247):
ZEB1, PLN, CCNG2, GNA11, SLC38A1, TMEM14B, FXYD2, ADAM9, RRM2, POSTN, TESK1, ABCC4, AZGP1, FBLN1, CFB, SOCS5, PFKM, CYB5A, ANPEP, COMP, FNDC3A, BAG2, TENT4A, FIS1, ARHGAP29,
PRSS8, MOSPD1, MAD2L1, MMP2, SPRED2, DTYMK, STC1, TIMP3, TMEM158, MN1, THAP7, PDE2A, TRIM13, ALDOB, WTAP, ELN, NBEA, CFH, SMAD1, TPSB2, SSBP2, PLPPR1, MGP, EVI2A, PTGER3,
LTB, FGFR2, CKS1B, SETMAR, PEG10, LYZ, ORC1, CXCL10, COL15A1, P3H2, CCN3, TBC1D9, UAP1, ZNF395, ADIRF, CAV1, INSIG2, GLS, PNOC, STRN3, CD1E, RNASE1, ANXA4, TMEM123, SINHCAF,
CENPM, ASPH, BAD, RAD51AP1, TM7SF2, POP7, RNF115, DPT, IPO13, TMSB15A, VEGFB, RAB38, TYMP, NAXD, CNN3, IL1R1, TIMM22, NMU, MAOA, AURKB, NXN, RBX1, PDLIM3, TGFBI, SST,
HPN, ARNT2, MRPL12, GUK1, ACTG2, DPP4, HOMER2, CD40, ARG2, CXCL9, PDCD10, NBL1, PLK2, RPS5, ENPP2, IDO1, PALMD, RAI2, NVL, ALDH1A3, SLIT2, RANBP1, MEIS2, TFRC, EXOSC4,
MIOS, PMM2, SPARCL1, GNMT, SELENOW, HAT1, NUPR1, CENPU, GREM1, SERPINF1, MED28, RFC3, HOXB2, HMGB1, CP, ODC1, TWF1, CCNB2, STK3, PPP1R3C, FABP6, SRP54, LDOC1, GPX3, LPAR6,
ZBTB18, CYBRD1, IGFBP5, CNN1, MT1M, PCK1, HMGB2, JCHAIN, EMX2, CLGN, NUSAP1, APOD, SPRY1, PRKAR2B, PPP1R1A, PMP22, SH3TC1, GTF2A2, FAM13A, AEBP1, CXCL11, GPNMB, AMDHD2, PLA1A, PAIP1,
SPOCK1, RAMP1, SC5D, KAT2B, TNC, DCK, EPS8, POLR2F, NPTX2, MTRR, NEK3, FAM114A1, MCM5, DES, CNPY3, EGLN3, NUDT1, RACGAP1, TPSAB1, SLC29A1, TSPAN12, PAK1IP1, CPE, RARRES2, GNG11,
CD9, PLVAP, OGFOD3, FAM117A, TGFB3, HMGCS1, SCGB1D2, STEAP1, SAR1B, XCL1, TMEM70, CILP, TMPRSS3, CHN2, PLA2G4A, CALD1, TBL1XR1, SGCE, TMEM106C, SDC2, CERK, COL6A2, S100A4, HSPB1, SPTSSA,
CRIP2, PPOX, SNAP29, CISH, CST6, ASPN, GNA15, INPP5A, ADIPOR2, CYP1B1, SERPING1, RGCC, CKB, REG1A, CD320, PFN2, CAP2, FRS2, MAPKAPK3, ACSL3, VTCN1, DEPP1

Down-regulated or lower (244):
ABCG2, ABHD2, ABLIM1, ADD3, ADM, ADO, ALCAM, ALDH3B1, ALDH5A1, AMACR, ANXA6, AOC1, AREG, ASCL1, ATP10B, ATP5F1A, ATP8A1, AUTS2, B4GALT4, BCL6, BEX1, BMP7, BRD2, CA12, CARMIL1,
CAVIN2, CD81, CDC42SE1, CDH17, CDH2, CEACAM5, CEACAM6, CEMIP, CHL1, COBL, COTL1, COX4I1, COX5A, CPS1, CST3, CSTA, CTR9, CX3CR1, CXCL1, CXCL2, CXCL3, CXCL5, CXCL8, CYBA, CYP1A2,
DEFB4A, DHRS2, DKK1, DLST, DNAJC7, DSC3, DSG3, DUSP4, EGFR, EGR2, EHD3, EIF2S3, EIF3F, ELF1, ELF3, ENGASE, EPB41L1, ERAP2, ERBB2, ERP29, ETV1, FABP5, FABP7, FAR2, FBXO11,
FERMT1, FKBP10, FLRT3, FMO2, FOXC1, FOXL2, GABRP, GALNT11, GALNT12, GANAB, GLDC, GM2A, GOLGA8H, GPM6B, GPX2, GRIA2, GSTK1, HAL, HDAC6, HEATR1, HOPX, HSPA5, ID4, IER3, IGFBP4,
IL20RA, IL2RG, IPO7, IRS2, KBTBD11, KLF4, KLF5, KLHDC8A, KLK10, KRT1, KRT14, KRT15, KRT5, KRT6A, LAMC2, LAMP3, LEFTY1, LGALS3BP, LIPG, LRP4, LRRN3, LY75, MACF1, MAP2K6, MAP7,
MAPRE2, MARCKS, MARCKSL1, MAST4, MED1, MFAP3L, MID1IP1, MKNK2, MLEC, MMP12, MSX1, MTR, MUC5B, MYH10, NAP1L3, NAV2, NCOA3, NEBL, NELL2, NFAT5, NOX1, NPAS2, NPIPB3, NRIP3, NRN1,
NTRK2, NTS, NUCKS1, OPHN1, OPN3, OXTR, PAQR6, PCDH9, PCYOX1, PCYOX1L, PDIA3, PEBP1, PELI2, PHLDA1, PI3, PKP3, PLCG1, PMP2, PNMA2, PPBP, PPM1H, PPP2R2B, PRKCQ, PRR5L, PTCH1,
PTHLH, PTPRN2, PTPRZ1, PTX3, RAD23B, RALGDS, RBM34, RCN1, RET, RGS4, RNASET2, RNF167, RRBP1, S100A7, S100P, SCD5, SELL, SERPINA1, SERPINB4, SERPINB5, SFN, SIRT3, SLC25A37, SLC27A2, SLC2A3,
SLC6A14, SLPI, SMAD3, SOX4, SPATA20, SPINK2, SPRR1B, SPRR3, SRC, SRPX2, STK10, SYT1, SYT11, TACSTD2, TARBP1, TBX2, TCF7, TCN1, TENT5A, TFF1, TFF3, TKT, TLE4, TLR4, TNFAIP3,
TNFRSF10B, TOMM20, TOX, TPBG, TPP1, TRIM29, TRIM44, TSPAN3, TSPAN5, VAT1, VCL, VSNL1, WDR7, WEE1, ZBTB38, ZEB2, ZFP36L2, ZNF264, ZYX

Gene set: PNLIP
